# BCL6B

Organism: Homo sapiens
Source: CM4AI KOLF21J CRISPRi Gene Perturbation Atlas, Harmonizome

Up-regulated genes (246):
NR1H4, MSC, TRAPPC2, VCP, CIBAR2, SLC25A41, SLC10A5, WFDC10A, HIC1, FNDC3A, ATG4A, TUBA3E, SLC28A3, MPIG6B, TGM7, TRAIP, ELOVL3, MICOS10-NBL1, IL1B, DYNAP, ANKRD24, APOBEC3A, APOD, METAP1D, CREB3L3,
CFAP97D1, EPHB6, TNFRSF6B, DAND5, CNTN5, CA6, SAA2, PCP2, SYT16, KCNJ15, FAM43A, FCAR, C13orf46, FOLH1, BPIFA3, CATSPER1, LRIG2, NT5DC1, ZNF418, CTRC, SLAIN2, LMX1B, TAS2R9, C8B, CYP2D6,
P2RX2, ASCL5, KRT15, SSX3, ZFP41, PDE4C, HAMP, NEUROG2, KCNA7, MSH4, PCDH8, ADGRG7, RSPO1, MFN1, CCDC198, ASAP3, SAA4, WNT7B, NKAIN2, OPN5, SLC6A13, GRIK4, SPINK4, APOA5, GPR22,
HELT, FGFBP2, IL2RA, CLCA2, OR5A2, AVPR1A, OLIG2, PTH1R, ZNF473, TEX26, TRIM23, SLC22A9, DRD2, ACOT2, WNT2, MAG, ADAM18, CHAT, SMLR1, CT55, OXGR1, AOC1, CFB, MAGEB6, UGT2B15,
NHLRC1, GTF3C5, ATF7, SRPX, MORC1, CDKN2B, TTI2, VAX2, TSSK1B, C10orf53, ARMC3, NKX3-2, ASB10, CLRN1, PRG4, NPSR1, KRT77, LTF, SLC40A1, TIMM50, FOXA2, LMX1A, PRPF40B, FRMPD4, UBXN1,
SPMIP9, EPGN, PABPC1L, VSX2, WFDC8, P2RY4, KIF19, SOX18, RNASE7, MINDY4B, EFCAB9, KCNMB3, PAX5, LCOR, B3GALT2, ARHGEF37, CHLSN, GOLGA8M, TMEM276-ZFTRAF1, SCRT1, LY6H, WFDC9, TEX13D, H2BW2, PMP2,
SLC45A2, MPP4, ACSM5, RTP4, PLEK, OGDH, MYOM2, GSC2, INAVA, NAA11, AGXT2, GIT2, WFDC11, PNMA6F, ITGAX, FARS2, ECI1, SLC26A1, SCRT2, GAPT, LBP, LIPK, NRN1, ANKRD34A, MAGEB3,
KCNC4, CD93, OR2A1, C11orf21, TGFB3, CENPT, BCL2L15, SAP130, TAS2R42, PTPRN, STAT3, IL33, GC, SPATA3, NOS3, SLC38A12, PLGLB2, ACKR2, RFTN2, PIGZ, TMPRSS13, TBC1D21, ICOS, SMIM35, SIK2,
ANKRD2, HEPH, EGR2, H2AX, SLC16A6, CFAP276, TCF7L1, LILRB4, ZSCAN25, EXPH5, CFI, GNPDA2, ZNF280B, CLSTN3, OR4F17, TBX1, USHBP1, MYMK, TUG1, KIAA0319L, SIGLEC5, HLA-DQA2, KLHL1, FATE1, CPLANE1,
RP1, FIG4, KRTAP19-8, MEFV, PRB4, CEACAM21, DUOXA1, LRRC66, PSMD2, PRSS37, RHD, LYVE1, ALDH3B2, P4HA2, CACNG1, EXOC5, VWA5B2, H1-6, OR6A2, NTMT2, KDM6A
